Organism: Homo sapiens
Source: Harmonizome dataset Tahoe Therapeutics Tahoe 100M Perturbation Atlas
Set type: drug perturbation
Association: gene-drug perturbation associations by differential expression of gene following drug perturbation
Measurement: gene expression by RNA-seq

Increased expression (100):
- NAMPT (nicotinamide phosphoribosyltransferase)
- NDRG1 (N-myc downstream regulated 1)
- HSP90AA1 (heat shock protein 90 alpha family class A member 1)
- CXCL8 (C-X-C motif chemokine ligand 8)
- GBE1 (1,4-alpha-glucan branching enzyme 1)
- TRIO (trio Rho guanine nucleotide exchange factor)
- RBPJ (recombination signal binding protein for immunoglobulin kappa J region)
- FAM13A (family with sequence similarity 13 member A)
- PLOD2 (procollagen-lysine,2-oxoglutarate 5-dioxygenase 2)
- GPRC5A (G protein-coupled receptor class C group 5 member A)
- SOD2 (superoxide dismutase 2)
- ZNF292 (zinc finger protein 292)
- NPM1 (nucleophosmin 1)
- SLC5A3 (solute carrier family 5 member 3)
- HILPDA (hypoxia inducible lipid droplet associated)
- HSPD1 (heat shock protein family D (Hsp60) member 1)
- LIMCH1 (LIM and calponin homology domains 1)
- UGCG (UDP-glucose ceramide glucosyltransferase)
- BIRC3 (baculoviral IAP repeat containing 3)
- UBA6 (ubiquitin like modifier activating enzyme 6)
- NUP58 (nucleoporin 58)
- SLC2A3 (solute carrier family 2 member 3)
- B2M (beta-2-microglobulin)
- HNRNPA1 (heterogeneous nuclear ribonucleoprotein A1)
- P4HA1 (prolyl 4-hydroxylase subunit alpha 1)
- PABPC1 (poly(A) binding protein cytoplasmic 1)
- MRPS6 (mitochondrial ribosomal protein S6)
- PTK2 (protein tyrosine kinase 2)
- INSIG2 (insulin induced gene 2)
- HELZ (helicase with zinc finger)
- TPD52 (tumor protein D52)
- TFPI2 (tissue factor pathway inhibitor 2)
- PCBP2 (poly(rC) binding protein 2)
- KCNMA1 (potassium calcium-activated channel subfamily M alpha 1)
- KTN1 (kinectin 1)
- ERO1A (endoplasmic reticulum oxidoreductase 1 alpha)
- ANXA5 (annexin A5)
- MYOF (myoferlin)
- TRA2A (transformer 2 alpha homolog)
- HSP90AB1 (heat shock protein 90 alpha family class B member 1)
- WAC (WW domain containing adaptor with coiled-coil)
- P4HB (prolyl 4-hydroxylase subunit beta)
- FOSL1 (FOS like 1, AP-1 transcription factor subunit)
- APLP2 (amyloid beta precursor like protein 2)
- ESYT2 (extended synaptotagmin 2)
- CADM1 (cell adhesion molecule 1)
- IRAK3 (interleukin 1 receptor associated kinase 3)
- FHIP1A (FHF complex subunit HOOK interacting protein 1A)
- ADAM17 (ADAM metallopeptidase domain 17)
- RAB1A (RAB1A, member RAS oncogene family)
- PAG1 (phosphoprotein membrane anchor with glycosphingolipid microdomains 1)
- MYO1B (myosin IB)
- FMNL2 (formin like 2)
- XPO1 (exportin 1)
- DOCK5 (dedicator of cytokinesis 5)
- PLIN2 (perilipin 2)
- PRRC2C (proline rich coiled-coil 2C)
- CD109 (CD109 molecule)
- TFG (trafficking from ER to golgi regulator)
- HIVEP2 (HIVEP zinc finger 2)
- APBB2 (amyloid beta precursor protein binding family B member 2)
- WDR43 (WD repeat domain 43)
- RAB6A (RAB6A, member RAS oncogene family)
- MAP4K5 (mitogen-activated protein kinase kinase kinase kinase 5)
- LUC7L3 (LUC7 like 3 pre-mRNA splicing factor)
- PRELID2 (PRELI domain containing 2)
- GOLGA4 (golgin A4)
- ARRDC3 (arrestin domain containing 3)
- ZC3H15 (zinc finger CCCH-type containing 15)
- PPP3R1 (protein phosphatase 3 regulatory subunit B, alpha)
- SLC25A37 (solute carrier family 25 member 37)
- NOP58 (NOP58 ribonucleoprotein)
- PDIA3 (protein disulfide isomerase family A member 3)
- EYA1 (EYA transcriptional coactivator and phosphatase 1)
- EEF2 (eukaryotic translation elongation factor 2)
- PPP2R2A (protein phosphatase 2 regulatory subunit Balpha)
- NKTR (natural killer cell triggering receptor)
- DENND4C (DENN domain containing 4C)
- YAP1 (Yes1 associated transcriptional regulator)
- MCL1 (MCL1 apoptosis regulator, BCL2 family member)
- RYBP (RING1 and YY1 binding protein)
- SPTBN1 (spectrin beta, non-erythrocytic 1)
- CCNL1 (cyclin L1)
- IMMP2L (inner mitochondrial membrane peptidase subunit 2)
- MSN (moesin)
- COG5 (component of oligomeric golgi complex 5)
- HOOK2 (hook microtubule tethering protein 2)
- ENO1 (enolase 1)
- NBAS (NBAS subunit of NRZ tethering complex)
- ZNF148 (zinc finger protein 148)
- RAB8B (RAB8B, member RAS oncogene family)
- YEATS2 (YEATS domain containing 2)
- FLNB (filamin B)
- EGLN1 (egl-9 family hypoxia inducible factor 1)
- ARF4 (ARF GTPase 4)
- RIOK3 (RIO kinase 3)
- SUCO (SUN domain containing ossification factor)
- CAPZA2 (capping actin protein of muscle Z-line subunit alpha 2)
- ADAM9 (ADAM metallopeptidase domain 9)
- SEPTIN7 (septin 7)

Decreased expression (100):
PTGS2, CYP1B1, FN1, EXT1, GAPDH, GLIS3, VCL, ASPH, SQSTM1, ITGA1, NTN4, NRG1, OSMR, SYT1, NRP1, ABCA1, TMEM156, HMGA2, KCNQ5, CDH11, CANX, ATP2B1, NCOA7, ETV6, ZC3HAV1,
NHS, TFPI, RAB31, HLA-B, NR3C1, FTH1, NPAS2, ITGA2, AOPEP, ARL6IP1, LOC102724023, TPR, PALLD, KSR1, CD55, IFI16, MBD5, B4GALT5, HIPK2, CD44, IFI27, ETV1, WWTR1, FNDC3A, KLHL5,
RAI14, TAS2R14, ZSWIM6, MYO10, TBC1D8, FHL2, RIGI, RNF213, FTL, EFNA5, CPEB4, ETNK1, PTMA, STAT1, BPTF, SIPA1L1, SOS1, TMSB10, PTPRE, RAB10, HS2ST1, BICD1, NIPBL, SVIL, MKI67,
RRBP1, ARHGAP35, ASPM, RASAL2, AHNAK2, SMURF2, FOXP1, AHRR, DCBLD2, TOP1, ZNF644, THBS1, NECTIN2, GLCCI1, TNS3, RBMS1, AFF4, SOX4, LMNA, HMGB3, SEPTIN9, LOC112694756, SSH1, BICC1, ATXN1

Gene set: Canagliflozin_SW 900
Canagliflozin perturbation in SW 900 cell line (Tahoe Therapeutics)
